Gene list: CRCGN011_HEPG2_24H:J16
Species: Homo sapiens
Database: Harmonizome dataset Carcinogenome Chemical Perturbation Carcinogenicity Signatures
Description: DMSO perturbation at 24 h in HEPG2 (Carcinogenome)
Set type: small molecule perturbation
Association: gene-small molecule perturbation associations by differential expression of gene following small molecule perturbation
Measurement: gene expression by L1000 assay

Increased expression (78):
STIMATE, LCN2, MLLT11, CIAO3, NOTCH1, EPHB2, CXCL2, E2F2, PPARG, EPN2, PNKP, ABCC5, IKBKE, SNAP25, ABHD6, RNF167, NUDT9, CCL2, KCNK1, GADD45A, ATOH1, NCF4, DTX2, JADE2, CALCB,
SSBP2, TUBA4B, FOXD2, EXTL1, GNG3, DCUN1D4, CASP10, TBXA2R, DOK4, CDX1, CETN3, MYBPC3, NANOS2, CABP2, CCNF, NUDT6, FOXB1, SLC22A3, BCL9, LONRF3, SFRP5, BDKRB1, NEUROG3, U2AF2, GEMIN7,
TRIM39-RPP21, SEMA3F, GPR68, TULP1, PDSS2, KLK15, H2BC9, ERMAP, GNG7, IRGC, RBMX, PMCH, TREH, ETV2, POMC, ITGAE, FOXO3, TES, HOXA6, DEFA6, ALLC, B9D1, AVEN, TAC4, EDN1,
DNAI2, CNTFR, GSTM2

Decreased expression (35):
AARS1 SCAND1 ACAA1 KDM3A PCNA LDHD IARS2 CCNB1 CASP7 ARID5B PKIG PLEKHJ1 ADI1 NRIP1 GNAS SLC35F2 PSMB8 SLC7A5 TLE1 ERC2 NPDC1 PRPF4 CASP3 MYBPC1 AZGP1
MARS1 CST3 STXBP1 CEMIP2 IPO13 ITGB1BP1 APOH CTSV FBXL12 FOS
